XRCC3
Homo sapiens, CM4AI KOLF21J CRISPRi Gene Perturbation Atlas, Harmonizome

Up-regulated genes (298):
IZUMO2, NPIPA6, LDAF1, GP1BB, NIM1K, TACR2, SRSF10, CLCNKB, CLCN1, MISP, UFSP1, OCIAD1, PKLR, KCNH4, SEC23A, PENK, SLC13A4, CX3CL1, AHSG, AKAP14, VAX2, BCL6, SLC5A9, CD7, BTNL2,
POTEI, FPR2, RASL11A, SIKE1, SHISA6, SPI1, SYCP1, CLDN18, SP140, RBM24, LCT, CD38, OTOP2, PCDHB12, RSPH6A, MUSK, MMP20, ABCC3, FAM163B, CACNA2D4, SMPDL3A, KRT24, SLC2A9, METAP1D, OVOL3,
PRSS8, PEX39, PTGDS, LRRC3, TUBB4B, TBC1D20, PTPRE, SH2D7, CDK20, ZNF177, SIX2, CACNA1I, TMPRSS11A, BMP8B, ECEL1, TUBA8, CNGB3, PLAC8, PCDH19, DCAF6, CD177, HDAC10, IFI16, EMILIN3, AQP6,
IL4, PGAM4, IPMK, SERPINA5, SELENOW, ADRA1D, GAL3ST4, RAD51AP2, JPH1, KLK5, EXOC3L1, TFDP2, SPN, LGALS7B, IL6, TMEM238L, FMO1, SLC4A2, RNASE9, MC1R, YIPF7, TUBA4B, CTXND1, TNFAIP3, NUTM2F,
C2orf78, CLDND2, CD209, TRABD2B, EXD1, IER5, SNX12, CENPW, KCND1, COL6A6, RNF111, HSD11B1, OOEP, GPRASP1, CNTN3, HAMP, TFPT, ELAVL3, ZNF646, ENTHD1, CCDC33, CCDC30, ARL14EPL, SDR9C7, NOCT,
KCTD18, SYT13, FAM186A, AOC3, FCN3, SACK1A, LAX1, LAMTOR1, ETV2, SCIN, LOC112694756, ST8SIA4, TMEM143, TBCD, NDUFAF4, SMIM23, DNAAF8, BMP5, MST1R, VSTM2L, GNRHR, ADAMTSL2, KCNJ14, TRPA1, ACER1,
NOX3, DGCR6, UMODL1, ZSCAN12, TKTL1, CBR1, IL7R, GAL3ST2, C5orf63, CNTNAP4, NAP1L4, GRHL3, MLANA, POTEF, INPP5D, PSMC4, IMPG2, KIF12, CSTL1, GAGE10, MPPED1, PIK3R6, COX7B, DNAH10, ANO3,
SCRT2, TDRD10, ARHGEF33, PHTF1, CIROZ, SLC17A1, NPNT, MARCHF9, HCRT, AVP, KLK11, UAP1L1, TBC1D3L, TRIM22, PRB4, LEKR1, TSG101, FAM221B, HIPK4, CYP2A13, FAM163A, FBXO28, HPR, C17orf113, THSD8,
TP73, CEACAM19, MYOT, CRYBA1, VWC2L, C13orf46, DNAJB13, GLIS1, GOLGA8N, PIK3C2G, C5orf46, HMGB3, ZNF738, CAPN14, HPCAL4, ARMH1, CNDP1, TMEM187, TM2D2, WFDC5, OXER1, TMEM204, HLA-DQB2, TRIM72, ABCG2,
ACKR1, ARHGEF7, TMEM171, LOC124902694, FAM86B2, OR52N2, PDE6C, NDUFA1, PNLIPRP2, H4C8, GPER1, GALP, SGCG, ADAM9, GALR3, OR52A1, EXOC8, OXCT2, CD300A, ASAP3, LANCL3, ZNF852, MRC1, H2BW1, BCAS1,
PACSIN1, CLEC19A, COA1, HCN2, ZNF366, FYB1, BAHCC1, ASCL1, ANKRD52, BRI3BP, GAK, ITIH4, ACRBP, UBE3D, KCNK7, PDYN, SMIM36, NFE2, REN, CHTF8, RPS25, KLB, KIAA1217, SVOP, MMP19,
C2orf80, NPHP4, SFRP4, TMLHE, SLC9B1, NECAB2, UPP2, SPATA31H1, RNF39, SLC8A3, EMILIN1, NRTN, BOLL, PTCRA, UPK3B, LILRB3, CFAP100, SRGN, FCER1G, RHCG, TNFRSF13B, EPHA5, CD37
